# CPC014 ASC 24H-ct-incb-10.0

Organism: Homo sapiens
Source: Enrichr library LINCS L1000 Chem Pert
Set type: genes differentially expressed after treatment with a drug or compound
Resource: https://clue.io/

Up-regulated or higher (18):
- ITSN1 (intersectin 1)
- H2AC11 (H2A clustered histone 11)
- CMAS (cytidine monophosphate N-acetylneuraminic acid synthetase)
- SYNRG (synergin gamma)
- PPP2R5D (protein phosphatase 2 regulatory subunit B'delta)
- PRR5 (proline rich 5)
- APOA1 (apolipoprotein A1)
- IL12A (interleukin 12A)
- NR3C1 (nuclear receptor subfamily 3 group C member 1)
- MVB12B (multivesicular body subunit 12B)
- KIAA0894
- CD40 (CD40 molecule)
- IGHM (immunoglobulin heavy constant mu)
- HSPH1 (heat shock protein family H (Hsp110) member 1)
- PRKCI (protein kinase C iota)
- CRYGB (crystallin gamma B)
- KCNAB1 (potassium voltage-gated channel subfamily A regulatory beta subunit 1)
- C6orf62 (chromosome 6 open reading frame 62)

Down-regulated or lower (17):
- BLZF1 (basic leucine zipper nuclear factor 1)
- CSNK1G1 (casein kinase 1 gamma 1)
- FZD1 (frizzled class receptor 1)
- APBB2 (amyloid beta precursor protein binding family B member 2)
- MIR9-1HG (MIR9-1 host gene)
- EIF3M (eukaryotic translation initiation factor 3 subunit M)
- RAB11FIP2 (RAB11 family interacting protein 2)
- EPB41L2 (erythrocyte membrane protein band 4.1 like 2)
- CROCC (ciliary rootlet coiled-coil, rootletin)
- CHD3 (chromodomain helicase DNA binding protein 3)
- ELK4 (ETS transcription factor ELK4)
- EHMT1 (euchromatic histone lysine methyltransferase 1)
- DSP (desmoplakin)
- CCL5 (C-C motif chemokine ligand 5)
- AP3D1 (adaptor related protein complex 3 subunit delta 1)
- RFX5 (regulatory factor X5)
- CHCHD7 (coiled-coil-helix-coiled-coil-helix domain containing 7)
